Set: Postsynaptic Density Proteins PMID21170055
Species: Homo sapiens
Database: Enrichr library HDSigDB Human 2021
Study: PMID:21170055
Set type: gene signatures collected for Huntington's disease research
Resource: https://www.hdinhd.org/

Genes (1482):
AAK1, AARS1, AASDHPPT, ABCB8, ABCD1, ABCD3, ABCF3, ABHD16A, ABI1, ABI2, ABLIM1, ABLIM2, ABLIM3, ABR, ACAA1, ACACA, ACAT1, ACBD5, ACLY, ACO2, ACOT13, ACOT7, ACOT8, ACP1, ACSL3,
ACSL4, ACSL6, ACTB, ACTN1, ACTN2, ACTN3, ACTN4, ACTR1A, ACTR1B, ACTR2, ACTR3, ACYP2, ADAM22, ADAM23, ADD1, ADD2, ADD3, ADGRB1, ADGRL1, ADGRL3, AFDN, AFG3L2, AGAP1, AGAP2, AGAP3,
AGK, AGL, AGPAT5, AHCY, AHCYL1, AHNAK, AHSA1, AIFM3, AIP, AK1, AK3, AK5, AKAP12, AKR1A1, AKR1C1, AKR1C2, AKR1C3, AKR1C4, AKR7A2, AKR7A3, AKR7L, ALDH16A1, ALDH1L1, ALDH2, ALDH3A2,
ALDH4A1, ALDH5A1, ALDH6A1, ALDH7A1, ALDOA, ALDOC, AMER2, AMPD2, AMPH, ANK1, ANK2, ANK3, ANKFY1, ANKRD24, ANKS1B, ANXA1, ANXA11, ANXA2, ANXA2P2, ANXA5, ANXA6, ANXA7, AP1B1, AP1G1, AP1M1,
AP1S1, AP2A1, AP2A2, AP2B1, AP2M1, AP2S1, AP3B1, AP3B2, AP3D1, AP3M2, AP3S1, AP3S2, APC, APOD, APOE, APOL1, APOL2, APOOL, APPL1, APPL2, AQP1, AQP4, ARCN1, ARF1, ARF3,
ARF5, ARFGAP2, ARFGEF2, ARHGAP1, ARHGAP21, ARHGAP23, ARHGAP26, ARHGAP35, ARHGAP39, ARHGAP44, ARHGDIA, ARHGEF2, ARHGEF7, ARPC2, ARPC3, ARPC4, ARRB1, ATAD1, ATAD3A, ATAD3B, ATAD3C, ATAT1, ATIC, ATL2, ATP12A,
ATP13A1, ATP1A1, ATP1A2, ATP1A3, ATP1A4, ATP1B1, ATP1B2, ATP2A1, ATP2A2, ATP2B1, ATP2B2, ATP2B3, ATP2B4, ATP4A, ATP5F1A, ATP5F1B, ATP5F1C, ATP5F1D, ATP5ME, ATP5MF, ATP5MG, ATP5MGL, ATP5MK, ATP5PB, ATP5PD,
ATP5PO, ATP6V0A1, ATP6V0D1, ATP6V1A, ATP6V1B2, ATP6V1C1, ATP6V1D, ATP6V1E1, ATP6V1E2, ATP6V1G1, ATP6V1G2, ATP6V1H, ATP8A1, ATP8A2, ATXN10, AUH, B3GAT3, BAG3, BAG5, BAG6, BAIAP2, BASP1, BCAN, BCAS1, BCKDK,
BCR, BEGAIN, BIN1, BLVRB, BRSK1, BSG, BSN, BTBD17, C1QBP, C1QC, C2CD4C, C2CD5, C3, CA1, CA2, CA4, CACNA2D1, CACNA2D2, CACNB1, CACNB3, CACNB4, CACYBP, CAD, CADPS, CALCOCO1,
CALM1, CALM2, CALM3, CAMK2A, CAMK2B, CAMK2D, CAMK2G, CAMKK1, CAMKK2, CAMKV, CAMSAP3, CAND1, CAND2, CAP1, CAP2, CAPG, CAPN1, CAPN5, CAPZA1, CAPZA2, CAPZB, CASK, CASKIN1, CBR1, CBR3,
CC2D1A, CCDC124, CCDC127, CCDC22, CCDC93, CCNY, CCT2, CCT3, CCT4, CCT5, CCT6A, CCT6B, CCT7, CCT8, CD59, CD9, CDC42, CDC42BPA, CDC42BPB, CDC42EP4, CDH10, CDH13, CDH2, CDH4, CDK18,
CDK5, CDK5RAP3, CDKL5, CEND1, CEP170B, CFL1, CFL2, CHCHD3, CHCHD6, CHL1, CHMP1A, CHMP4B, CHMP4BP1, CISD1, CIT, CKAP4, CKAP5, CKB, CKMT1A, CKMT1B, CLASP1, CLASP2, CLIP2, CLIP3, CLTA,
CLTB, CLTC, CLU, CMC1, CMPK1, CNDP2, CNP, CNTN1, CNTN2, CNTNAP1, CNTNAP2, COASY, COG3, COPA, COPG1, COQ10B, CORO1A, CORO1B, CORO1C, CORO2A, CORO2B, COX4I1, COX5A, COX5B, COX6B1,
COX6C, COX7A2L, COXFA4, CPNE5, CPNE6, CPT1A, CRACDL, CRAT, CRIP2, CRKL, CRMP1, CRTAC1, CRYAB, CRYM, CRYZ, CS, CSE1L, CSNK1D, CSNK1E, CSNK2A1, CSNK2A2, CSNK2A3, CSRP1, CST3, CTBP1,
CTNNA1, CTNNA2, CTNNB1, CTNND1, CTNND2, CYB5R1, CYBRD1, CYCS, CYFIP1, CYFIP2, CYLD, CYRIA, CYRIB, CYTH2, CYTH3, DAAM1, DAAM2, DAB2IP, DAD1, DARS1, DBN1, DBNL, DBT, DCAKD, DCLK1,
DCLK2, DCTN1, DCTN2, DCTN3, DCTN4, DCX, DDAH1, DDOST, DDRGK1, DDX1, DDX17, DDX3X, DDX6, DECR1, DECR2, DES, DGKB, DGLUCY, DHX30, DIP2B, DIRAS2, DLAT, DLD, DLG1, DLG2,
DLG3, DLG4, DLGAP1, DLGAP2, DLGAP3, DLGAP4, DLST, DMTN, DMWD, DMXL2, DNAJA1, DNAJA2, DNAJA3, DNAJB1, DNAJB2, DNAJB4, DNAJB6, DNAJC11, DNAJC13, DNAJC19, DNAJC6, DNM1, DNM1L, DNM2, DNM3,
DOCK1, DOCK10, DOCK2, DOCK3, DOCK4, DOCK5, DOCK9, DPM1, DPP6, DPYSL2, DPYSL3, DPYSL4, DSP, DST, DSTN, DTNA, DUSP3, DYNC1H1, DYNC1I1, DYNC1I2, DYNC1LI1, DYNC1LI2, DYNLL1, DYNLL2, DYNLRB1,
DYNLRB2, ECI2, EDARADD, EEA1, EEF1A1, EEF1A1P5, EEF1A2, EEF1D, EEF1G, EEF2, EFHD2, EFR3A, EFR3B, EHD1, EHD3, EHD4, EIF2AK2, EIF2S1, EIF3C, EIF3CL, EIF4A2, EIF4G1, ELFN2, ELMO2, EMC1,
EMC2, EMC4, ENO1, ENO2, ENO3, ENPP6, EPB41, EPB41L1, EPB41L2, EPB41L3, EPB42, EPHA4, EPPK1, EPRS1, EPS15L1, EPX, ERBIN, ERC1, ERC2, ERLIN1, ERLIN2, ESYT1, ESYT2, ETFB, EVL,
EXOC1, EXOC2, EXOC3, EXOC4, EXOC5, EXOC6, EXOC6B, EXOC7, EXOC8, EZR, FAAH, FABP3, FABP7, FAM107A, FAM171A1, FAM241B, FAM81A, FARP1, FARSA, FARSB, FASN, FBXO2, FBXO41, FDPS, FGB,
FGF2, FGG, FH, FIS1, FKBP15, FKBP1B, FKBP4, FKBP8, FLII, FLNA, FLOT1, FLOT2, FMN2, FMNL1, FMNL2, FMNL3, FN3K, FRYL, FSCN1, FSD1, FTH1, FXR2, FYN, G6PD, GABARAPL2,
GABBR1, GABBR2, GABRA1, GABRA4, GAK, GAP43, GAPDH, GAPVD1, GAS7, GDAP1, GDAP1L1, GDI1, GDI2, GFAP, GGA3, GIPC1, GIT1, GJA1, GLG1, GLIPR2, GLOD4, GLS, GLUD1, GLUD2, GLUL,
GNA11, GNA13, GNA14, GNAI1, GNAI2, GNAI3, GNAO1, GNAQ, GNAS, GNAZ, GNB1, GNB2, GNB4, GNB5, GNG12, GNG2, GNG3, GNG7, GNL1, GNPAT, GOLGA7B, GOLGB1, GOT1, GOT2, GPC1,
GPD2, GPHN, GPI, GPR158, GPRC5B, GPRIN1, GPSM1, GPX1, GPX4, GRHPR, GRIA1, GRIA2, GRIA3, GRIA4, GRIN1, GRIN2A, GRIN2B, GRIN2D, GRK2, GRM2, GRM5, GSK3B, GSN, GSTK1, GSTM2,
GSTM3, GSTO1, GSTP1, GUK1, HACD3, HADH, HADHA, HADHB, HAPLN1, HAPLN2, HARS2, HCK, HDLBP, HECW1, HECW2, HGS, HIBCH, HIGD1A, HIP1, HIP1R, HK1, HMOX2, HNRNPA1, HNRNPA1L2, HNRNPA1L3,
HNRNPK, HNRNPM, HOMER1, HOMER2, HOOK3, HPCA, HSD17B12, HSD17B4, HSDL1, HSDL2, HSP90AA1, HSP90AA4P, HSP90AB1, HSP90AB3P, HSP90B1, HSP90B2P, HSPA12A, HSPA1A, HSPA1B, HSPA1L, HSPA2, HSPA4, HSPA4L, HSPA5, HSPA8,
HSPA9, HSPB1, HSPB8, HSPD1, HSPH1, HTT, IARS1, ICAM5, IDH2, IDH3A, IGHA1, IGHA2, IGHM, IGSF21, IGSF8, IMMT, IMPA1, INA, INF2, IPO5, IPO7, IQGAP1, IQSEC1, IQSEC2, IQSEC3,
IRGQ, IST1, ITSN1, ITSN2, JUP, KALRN, KANK2, KARS1, KBTBD11, KCNAB2, KCNQ2, KCTD12, KCTD16, KCTD8, KGD4, KIAA0408, KIAA0513, KIAA1217, KIAA1549, KIAA1549L, KIF1A, KIF20B, KIF21A, KIF2A, KIF2B,
KIF2C, KIF3A, KIF5A, KIF5B, KIF5C, KLC1, KLC2, KPNA1, KPNB1, KRAS, KTN1, L1CAM, LAMTOR1, LANCL1, LANCL2, LAP3, LASP1, LCP1, LDHA, LDHB, LETM1, LGALS8, LGI1, LIMA1, LIMCH1,
LIN7A, LIN7B, LIN7C, LINGO1, LIPE, LLGL1, LMNB2, LMO7, LMTK2, LMTK3, LONP1, LRP1, LRPPRC, LRRC40, LRRC47, LRRC57, LRRC59, LRRC7, LRRC73, LRRC8A, LRSAM1, LSAMP, LY6H, LYN, LYNX1,
LYNX1-SLURP2, LZTS3, MACF1, MACROD1, MADD, MAG, MAGI2, MAOA, MAOB, MAP1A, MAP1B, MAP1LC3A, MAP2, MAP2K1, MAP2K2, MAP4, MAP6, MAP6D1, MAP7D1, MAPK1, MAPK3, MAPK8IP3, MAPRE1, MAPRE2, MAPRE3,
MAPT, MARCKSL1, MARK1, MARK2, MARS1, MBP, MCCC2, MDH1, MDH2, MFF, MFN2, MINK1, MOG, MOGS, MPO, MPP1, MPP2, MPP7, MPRIP, MRAS, MSN, MT-CO2, MTARC2, MTCH1, MTCH2,
MTDH, MTHFD1, MTHFD1L, MTX1, MVP, MYCBP2, MYH10, MYH11, MYH14, MYH9, MYL12A, MYL12B, MYL6, MYL6B, MYO18A, MYO1B, MYO1C, MYO1D, MYO1E, MYO1F, MYO5A, MYO6, NAP1L4, NAPA, NAPB,
NAPG, NCALD, NCAM1, NCAM2, NCAN, NCDN, NCKAP1, NCKAP1L, NCKIPSD, NDRG1, NDRG2, NDUFA10, NDUFA12, NDUFA13, NDUFA2, NDUFA5, NDUFA7, NDUFA9, NDUFB10, NDUFB4, NDUFB6, NDUFB7, NDUFB8, NDUFB9, NDUFS1,
NDUFS2, NDUFS3, NDUFS6, NDUFS7, NDUFV1, NDUFV2, NEBL, NEFH, NEFL, NEFM, NEGR1, NEO1, NFASC, NINJ2, NIPSNAP1, NIPSNAP2, NLGN2, NME1, NME3, NNT, NOMO1, NOMO2, NOMO3, NOP58, NPEPPS,
NPM1, NPTN, NPTX1, NRAS, NRCAM, NRN1, NRXN1, NRXN3, NSF, NSFL1C, NT5C1B, NT5C1B-RDH14, NT5E, NTM, NUDCD2, NUMBL, OGDH, OGDHL, OGT, OLA1, OLFM1, OMG, OPA1, OPCML, OXCT1,
OXR1, PABPC1, PABPC3, PABPC4, PACS1, PACSIN1, PACSIN2, PADI2, PAICS, PAK1, PALM, PALM2AKAP2, PAM16, PARK7, PARP1, PBXIP1, PC, PCBP1, PCBP2, PCCA, PCDH1, PCLO, PCMT1, PDCD6IP, PDE1A,
PDE2A, PDE8A, PDHA1, PDHB, PDHX, PDIA3, PDIA6, PDK3, PDPK1, PDPK2P, PDXK, PDXP, PEA15, PEBP1, PEX11B, PFKL, PFKM, PFKP, PFN1, PGAM1, PGAM4, PGAM5, PGD, PGK1, PGM2L1,
PHACTR1, PHB2, PHF24, PHGDH, PHLDB1, PHYHIP, PI4KA, PIN1, PIP4K2A, PIP4K2B, PIP5K1C, PITPNA, PKM, PKN1, PKP4, PLCB1, PLCB4, PLCD1, PLCD3, PLCG1, PLD3, PLEC, PLEKHA1, PLEKHA5, PLEKHA6,
PLGRKT, PLLP, PLP1, PLPBP, PLPP3, PLPPR4, PLXNA1, PLXNA2, PLXNA3, PLXNA4, PMVK, PNKD, PNPLA6, POR, PPFIA1, PPFIA2, PPFIA3, PPFIA4, PPIA, PPIB, PPID, PPIL1, PPP1CA, PPP1CB, PPP1CC,
PPP1R12A, PPP1R21, PPP1R7, PPP1R9A, PPP1R9B, PPP2R1A, PPP2R5D, PPP3CA, PPP3CB, PRAF2, PRDX1, PRDX2, PRDX5, PRDX6, PREX1, PRKACB, PRKAR1A, PRKAR2A, PRKAR2B, PRKCA, PRKCB, PRKCE, PRKCG, PRKDC, PRKRA,
PRMT5, PRODH, PRPH, PRPS1, PRR7, PRRT1, PSD, PSD3, PSMB6, PSMC1, PSMD11, PSMD14, PSMD2, PTK2, PTK2B, PTPN11, PTPN23, PTPRD, PTPRF, PTPRS, PTPRZ1, PURA, PURB, PYCR3, PYGB,
PYGM, QARS1, QDPR, RAB10, RAB11B, RAB11FIP5, RAB13, RAB14, RAB15, RAB18, RAB1A, RAB1B, RAB1C, RAB21, RAB35, RAB3A, RAB3C, RAB3GAP1, RAB3GAP2, RAB4B, RAB5A, RAB5B, RAB5C, RAB6A, RAB6B,
RAB6C, RAB6D, RAB7A, RAB8B, RAC1, RALA, RALGAPA1, RANGAP1, RAP1A, RAP1GAP, RAP1GDS1, RAP2C, RAPGEF2, RAPGEF4, RAPH1, RARS1, RASAL1, RASAL2, RASGRF2, RBX1, RDX, REEP5, RELCH, REPS2, RFTN1,
RGS7, RHOA, RHOB, RHOG, RHOT1, RHOT2, RIC8A, RIMBP2, RIMS1, RIN1, RMDN3, ROCK1, ROCK2, ROGDI, RPH3A, RPL10A, RPL12, RPL13, RPL13A, RPL14, RPL18A, RPL23A, RPL24, RPL3, RPL30,
RPL36, RPL38, RPL4, RPL6, RPL7, RPL7A, RPL8, RPL9, RPLP0, RPLP0P6, RPN1, RPN2, RPS11, RPS13, RPS14, RPS15A, RPS16, RPS17, RPS18, RPS19, RPS25, RPS27, RPS3, RPS3A, RPS5,
RPS8, RRBP1, RTCB, RTN1, RTN3, RTN4, RTN4RL2, RUFY3, RYR2, SACM1L, SACS, SAMM50, SAR1A, SARS1, SBF1, SBF2, SCAI, SCCPDH, SCFD1, SCIN, SCRIB, SCRN1, SDCBP, SEC13, SEC14L2,
SEC22B, SEC23A, SEC24C, SEC31A, SEPTIN10, SEPTIN11, SEPTIN2, SEPTIN3, SEPTIN4, SEPTIN5, SEPTIN6, SEPTIN7, SEPTIN8, SEPTIN9, SESTD1, SFN, SFXN1, SFXN3, SFXN5, SGCD, SGIP1, SGSM1, SH3GL1, SH3GL2, SH3GL3,
SH3GLB2, SH3PXD2A, SHANK1, SHANK2, SHANK3, SHISA7, SHMT2, SHTN1, SIPA1L1, SIRPA, SIRT2, SLC12A2, SLC12A5, SLC17A7, SLC1A2, SLC1A3, SLC25A1, SLC25A11, SLC25A12, SLC25A13, SLC25A18, SLC25A22, SLC25A3, SLC25A31, SLC25A4,
SLC25A46, SLC25A5, SLC27A1, SLC27A4, SLC2A1, SLC3A2, SLC4A1, SLC4A4, SLC8A2, SLIRP, SLK, SNAP25, SNAP91, SND1, SNPH, SNTA1, SNTB1, SNTB2, SNX1, SNX12, SNX2, SNX27, SNX3, SNX4, SNX5,
SNX6, SNX9, SORBS1, SORBS2, SPACDR, SPECC1, SPIRE1, SPTAN1, SPTB, SPTBN1, SPTBN2, SPTBN4, SRC, SRCIN1, SRGAP3, SRI, SRPK2, SRPRA, SRPRB, SSBP1, ST13, ST13P4, ST13P5, STAT1, STIP1,
STK32C, STK38L, STK39, STOM, STOML2, STRAP, STRN4, STUB1, STUM, STX12, STX1A, STX1B, STX4, STX7, STXBP1, STXBP3, STXBP5, SUCLA2, SUCLG1, SV2A, SVIP, SYN1, SYN2, SYN3, SYNCRIP,
SYNE1, SYNGAP1, SYNGR3, SYNJ1, SYNM, SYNPO, SYP, SYT1, SYT5, SYT7, TACC1, TAGLN2, TAGLN3, TALDO1, TAOK1, TAOK2, TARS3, TBC1D17, TBC1D24, TBCB, TBCD, TBK1, TCP1, TCP11L1, TFAM,
THEM6, TIMM50, TJP1, TJP2, TKT, TLN1, TLN2, TMEM126A, TMEM245, TMEM256, TMOD1, TMOD2, TNC, TNPO1, TNR, TOLLIP, TOM1L2, TOMM20, TOMM34, TOMM40L, TOMM70, TPI1, TPM1, TPM3, TPM4,
TPP1, TPPP, TPTEP2-CSNK1E, TRAP1, TRAPPC3, TRAPPC9, TRIM2, TRIM3, TRIO, TSC2, TSG101, TTC7B, TUBA1A, TUBA1B, TUBA4A, TUBB2A, TUBB2B, TUBB3, TUBB4A, TUBB4B, TUBG1, TUBG2, TUFM, TWF1, TXNL1,
UBA1, UBC, UBE2M, UBE2N, UBE2NL, UBE2V2, UBE3C, UBE4A, UBL4A, UBR4, UBXN6, UCHL1, UFL1, UGP2, UNC13A, UPF1, UQCRB, UQCRC1, UQCRC2, UQCRFS1, UQCRFS1P1, USO1, USP14, USP15, USP5,
USP9X, VAC14, VAMP2, VAMP3, VAPA, VAPB, VARS1, VAT1, VCAN, VCL, VCP, VCPIP1, VDAC1, VDAC2, VDAC3, VGF, VIM, VPS11, VPS16, VPS18, VPS29, VPS33A, VPS35, VPS39, VPS45,
VPS4A, VPS51, VPS52, VPS53, VPS8, VSNL1, VTA1, WASF1, WASF2, WASF3, WASHC4, WASHC5, WASL, WDR1, WDR37, WDR47, WDR48, WDR7, WDR91, WFS1, WIPF2, WNK1, XPO1, XPO7, YARS1,
YES1, YWHAB, YWHAE, YWHAG, YWHAH, YWHAQ, YWHAZ
